Organism: Homo sapiens
Source: Harmonizome dataset LINCS L1000 CMAP Signatures of Differentially Expressed Genes for Small Molecules
Set type: small molecule perturbation
Association: gene-small molecule associations by differential expression of gene following small molecule perturbation
Measurement: gene expression by L1000 assay

Increased expression (167):
CPVL, CFD, MAN2B1, F13A1, RNF11, BLVRB, GPM6A, HEBP1, AAMDC, PSPH, ZNF91, SKAP2, CPD, CHST15, UCP2, CIB1, GM2A, RAB11FIP1, TRAK2, POLD4, DDIT4, SDC4, NFIL3, GULP1, NME7,
ALDOC, PIK3R3, TLE1, CLU, FUCA1, PEG10, NQO2, LIMCH1, PPP3CA, NHERF1, AKR1C3, TENT5A, PRAF2, MAOB, APOD, NEU1, SCPEP1, KLF6, PRKCZ, RHOF, DAB2, MAGEA3, IFI27, TXNRD1, EVL,
CPS1, SRGN, MXI1, PCSK1N, CTSA, AGR2, INSR, CP, TSPAN13, SIX1, VIM, GSN, NR2F2, CPM, 1060P11.3, GSTA4, JPT1, MT1X, MMD, GALNT10, S100P, SLC1A1, MARCKSL1, RRAS, GPRC5B,
STX1A, PLIN2, SNN, LPCAT1, SLC26A2, CCL21, TFPI2, RIOK3, CDKN1C, TSPAN4, MLLT11, BSCL2, PRKCD, CCNG2, ISG15, CORO1A, GRN, ADRA2A, ASMTL, TXNIP, WIPI1, KIAA0513, PTGDS, RNASET2, SLC38A1,
B4GALT5, CEACAM5, SQSTM1, CITED2, VAMP8, JAG1, KDM5B, BNIP3L, PSAP, MAGEA6, HMOX1, CARMIL1, BTN3A2, SELENOP, ARHGAP29, STOM, GRINA, RBM47, RPS11, CCL5, ADGRE5, RHOB, FOXO4, MVP, TNNT1,
BTG1, OSR2, SAT1, KIF5C, ARHGEF18, DNAJC12, AREG, FTH1, EPHX1, IDH1, FYB1, TOX3, RND3, MYH11, CA1, GLRX, SCGB1A1, SPTSSA, ECI2, ALDH7A1, GNAI2, RASSF2, NOTCH2, RAB9A, JARID2,
TCTA, VDAC1, PBX1, EDNRA, FBLN5, PBXIP1, PRSS8, WDTC1, G6PD, IFI6, TPP1, TMSB15A, FLNA, NDRG1, CEACAM6, CLIC5, RTN2

Decreased expression (109):
CD34, C6, MICU2, GRWD1, BTG3, SPARC, THBS2, CD200, MCM4, FANCL, FIS1, HSPH1, ING3, PHF11, SLC35A5, PLAGL1, TMX4, HSPA8, NIBAN1, POLE2, KRT6A, GINS2, HOXB7, CPE, PDLIM1,
SLC25A15, NAXD, H4C3, TRIB2, COPS7A, SLC7A1, DDAH1, ALDH5A1, FABP5, C1QBP, CHEK1, SLC5A3, PPIF, SMC2, SERPINA1, GINS3, CD58, TMPO, NMI, CEBPG, B3GALNT1, STAT6, PKD2, UBE2J1, ZWINT,
TIMELESS, CDK2AP1, TUBB6, MAFF, JADE2, HERPUD1, IFRD2, PCBD1, RAD51AP1, AK4, ADI1, KLK10, HMGB2, LMNB1, LANCL2, NBN, MCM3, EMP1, COPS3, NME4, CBFB, VRK2, LPAR6, KRT13, TUBB,
KRT6B, MCM5, MPDU1, SRSF7, RXYLT1, EXOSC8, CKAP4, HMGB1, NUDT15, MXRA5, FAIM, ODC1, DUT, GTPBP8, RIOX2, CTPS1, TP53, SPINK1, EIF4A1, COMT, ATF5, IFI16, USP1, RPL10, MCM2,
TYMS, SPR, NSMAF, GPNMB, BID, NDUFB2, MRPL15, HNRNPAB, CHIC2

Set: BRD-K17743125_belinostat_MCF7_24_h_3.33_um
